Gene list: Atorvastatin-300 mg/kg in Corn Oil-Rat-Liver-1d
Species: Rattus norvegicus
Database: Enrichr library DrugMatrix
Set type: genes differentially expressed in rat or human cells and tissues after a compound
Resource: https://ntp.niehs.nih.gov/drugmatrix/

Up-regulated or higher (250):
Vdac3, Ppp2ca, Sc5d, Anpep, Canx, Hao2, Fdft1, Slc2a2, Zfp36l2, Cast, Manf, Acsl3, Secisbp2l, Echdc1, Comp, Psmb2, Psma6, Icam1, Cyp1a2, Chka, Vps33b, Acly, Mrps5, Ebp, Gk,
Decr1, Vkorc1, Sult1a1, Orm1, Acsl5, Atp5po, Scarb1, Fasn, Serpina3n, Kcna2, Retreg1, Cyp2a2, Ctsd, Pgp, Cyb5b, Bckdk, Sub1, Nme3, Rpl39, Sult1e1, Ghdc, Eif2s2, Sqle, Tarbp2, Fth1,
Pgrmc1, Cdc42, Auh, Ninj1, Comt, Pmvk, Ddx24, Rab5if, Dpys, Pxmp4, Trnt1, Dstn, Cuta, Apoa1, Atp7b, LOC679725, Me1, Stac3, Atp6ap2, Anapc2, Dpf1, Ldhal1, Dnajc3, Pgap6, Glyatl2,
Rpsa, Serpini2, Mvd, Asic3, Gsap, Mrnip, Fabp1, Smad5, Tusc3, Smim14, Mbl1, Slc19a2, Hspb8, Cp, Hmox1, Rpl18, Plau, Copz1, Pip4p1, Lss, Lamp2, Cpn1, Serpina3c, Ang, Pon1,
Npc2, Adra1b, Stbd1, Rbis, Ppcs, Rps10, Tmem97, Igfbp2, Eif2s1, Upb1, Tsc22d1, Aacs, Mpnd, Cept1, Dhdds, Fgb, Lactb2, Psmd5, Itih3, Pnp, Rras, Bex3, Rbm25l1, Cxcl1, Vtn,
Enpp2, Aldoc, Stat2, Myh9, Snrpel1, Idi1, Commd6, Wbp2, Tmem14c, Sparc, C8b, Psmb9, Lsr, Hmgcr, Col4a1, Cavin3, Hp, Plpp2, Acsl1, Tmem254, Fmo1, Mfsd2a, Ppm1f, Atp6v1f, Acaa2,
Ctsf, C4bpb, Tspan12, Pdia4, Calm2, Eif2ak4, Stap2, Eif4ebp1, Inmt, Pawr, Mtus1, Usp18, Rdh11, Mvk, Sar1b, Hmgcs1, Shmt2, Fabp2, Pnpla2, Eef2, Fads2, Slc3a2, Svip, Msmo1, C1qa,
Apcs, Ebpl, Acss2, Vps51, Alad, Stat3, Ppp2r1b, Nfe2, Trir, Sec11a, Rai14, Hacl1, Mrps27, Tfg, Isyna1, Gng13, Myd88, Hsd17b7, Arl2bp, Stard10, Foxn3, Nherf1, Gadd45a, Ibsp, Pold4,
Hspa8, Cpt1a, Ppp1ca, Mapk14, Egln1, Yars1, Tprg1l, Cdkn3, Rcl1, Mrpl53, Nudt4, Pdk1, Katnbl1, Mat1a, Nsdhl, Pabir1, Acta2, SULT1C1, Oas1k, Tln2, Fads1, Psma5, Hsd3b7, Rad23b, Mrpl17,
RGD1565157, Ccdc28a, Psmb3, A2m, Serf2, Ccng1, Pemt, Fabp7, Fmo5, Itih4, Cyp51, Cyp8b1, Jpt2, Araf, Ripk3, Psma4, Ncl-ps1, H1f0, Elovl6, Ugdh, Psmc1, Spon2, Ldlr, Sigmar1, Rabep1

Down-regulated or lower (350):
As3mt Mrps16 Serpind1 Hsd17b6 Osgin1 Pdia3 Cpb2 Pbld1 Hal Sult2a1 Tpt1 Rida Cth Prdx1 Ppp1r3c Uqcrh Alb Cxxc5 Gnb1 HSD3B Cyp4f6 Otc Btf3 Tacr1 Nnt
Tmem256 Fbxo9 Gjb1 Tbca Pck1 Plk2 Nedd8 Hadh Tm4sf4 Fcna Baat Cyp2e1 Adtrp Mtarc2 Slc22a7 Eif4g2 Chmp5 Dnpep Acaa1b Fbp1 Xylb Hspe1 Hibadh Atp5f1a Tyrobp
Gckr Gnmt Srrm2 Esd Rab38 Cdv3l1 Echs1 Banf1 Cmbl Ldha Nme1 Acat1 Tsku Ccl6 Sod1 Hacd2 Ei24 Mtarc1 Pon2 Gstt3 Ltap1 Cox5a Pxmp2 Adh1c Dhtkd1
Rnls Rps19 Furin Rpl32 Mgmt Tcp1 Gls2 Slpi Nipsnap1 Bkgd Snw1 Csad Popdc2 LOC685548 Rps11 Mrps7 Enpp3 Etfb Nlgn2 Nr1h4 Abhd14b Klf15 Fetub Gamt Apoa2
Gnpnat1 Lamp1 Nptxr Gc Gfer Txndc15 Cd74 Erp29 G6pc1 Fcgrt Slc22a18 Rarres2 Uqcrc2 Slc40a1 Mdh2 Maob Agl Aldh3a2 Ubqln1 Spcs3 Gldc Kmo Pts Selenop Suclg1
Ubl3 Ctsc Cdc50a Tmem205 Acox1 Os9 Lamtor1 Aspg Ca3 Ndufa3 Atp5mc3 Psmb7 Plaat3 Adhfe1 Gsta2 Cycs Ammecr1l Cyp2c22 Insig2 Mpc1 Ndufaf8 Gpha2 Tubb4b Nfe2l2 Cyb5a
Phb2 Atp5mc1 Slc39a8 Tmed10 C1qbp Nme2 LOC302085 Cyp7a1 Zfp36l1 Akr1a1 Dram2 Tat Sdhb Mcee Ndufb11 Trap1 Nr1h3 Ndufb5 Ephx1 Abcc6 Ftcd Glul Gjd2 RT1-Da Cxcl12
C5l1 Serpina11 Hpn Slc38a3 Adi1 Pigr Abcb6 Cbs Dgat2 Wfdc2 Fkbp11 Rps20 Tars1 Gclc Rps3a Babam2 Tnfrsf9 Hmga2 Rnase4 Bsg Cox7b Atp5pb Prph Mrps24 Acadvl
Cox19 Pklr Sumo3 Nrbp2 Cops9 Khk Snx3 Glod5 Hbs1l Tmem176a Clpx Mag Id2 Eef1b2 Hspa5 Creg1 Bckdhb Cisd1 Pttg1ip Pdia5 Azgp1 Akr1d1 Alcam Mrpl15 Tm9sf2
Coa5 Cd14 Rpl12 Naxd Eif5 Ahcy Ubl4a Sert1 Atp5f1c Mif Cd36 Stmn1 Tmem135 Rps6 Psmg1 Pah C3 G0s2 Cyp17a1 Swi5 Tent2 Znrf1 Lypla1 Serp1 Apoc1
Ivd Pgk1 Pgam1 Mal2 Eci3 Bzw1 Pmpca Gsr Rbpms2 CES5 Slc10a1 Mtch2 Rpl6 Gck Cd1d1 Serpina3m Papss2 Haao Crot Rbp1 Txn1 Slco1a1 Apoe Mrps33 Rps15
Tst Mrpl28 Steap3 C9 St3gal6 Marchf6 Rps8 Akr7a3 Prlr Stard7 Psmb10 Srd5a1 Acy1 Clp1 Cyp2f4 Napa Lman1 Aadac Pecr Immt Cfi Nit1 Ddc Hrg Ppp4r3a
C13h1orf115 Gstm1 Gsta3 Sdhd RGD1564906 Tmed7 Srsf5 Ppa1 Acadm Tram1 Abcb11 Urah Tubb5 Aox1 Lrp1 Polg2 Carhsp1 Nrep Isca2 Adora3 Prodh2 Spp2 Zfand6 Hnrnpm Echdc2 Slc27a2
Grpel1 Klc4 Dcxr Grhpr Cdh17 Abca8a Cul3 Ndufb7 Fah Ugp2 Selenof Pkig Mgst1 RGD1561181 Ndufb8 Cmpk1 Nqo1 Avpr1a Aifm1 Cdo1 LOC120101643 LOC120102456 Dio1 Uqcc2
